Gene list: Iohexol
Species: Homo sapiens
Database: Enrichr library LINCS L1000 Chem Pert Consensus Sigs
Set type: genes differentially expressed after treatment with a drug or compound
Resource: https://maayanlab.cloud/sigcom-lincs/#/Download

Up-regulated or higher (248):
ABCA8, ACTA2, ADGRL4, ADIRF, AGR2, AKR7A2, ALDH1A2, ALDH2, ALDH3B2, ANP32B, ANXA4, ANXA6, AOC1, AP1S2, ARHGAP15, ARPC1B, ARPP21, BAD, BBOX1, BGN, BHMT2, BIN1, CA12, CALCA, CAVIN1,
CAVIN3, CD36, CD93, CDA, CDC20, CDC25B, CDC42, CDH5, CDK17, CERK, CHI3L1, CHI3L2, CIT, CLGN, CNPY3, COL1A1, COL1A2, COL3A1, COL4A3, COL5A1, COL5A2, COL6A1, COMP, CP, CPS1,
CRISPLD2, CRK, CSRP1, CX3CR1, CXCL12, CXCL5, CYP1B1, CYTL1, DAPK1, DEFB1, DEPP1, DLC1, DVL1, EBNA1BP2, EDF1, EMCN, EML3, ENG, ENO1, EPHB2, ERAP1, ERBB2, ERG, ESD, ETFB,
EVI2A, FABP4, FAM117A, FERMT2, FGB, FLG, FNBP1, FSTL1, FTH1, FXYD1, FXYD2, GAS2, GAS2L1, GASK1B, GIMAP4, GIMAP6, GMFG, GNG11, GOLM1, GPR88, GPX4, HAL, HCLS1, HINT1, HMG20B,
HMGN3, HNMT, HOXC6, HOXD1, HSPA1A, HSPD1, HSPG2, ICAM2, IFI44, IFITM2, IGFBP1, IGFBP4, IL13RA2, IMPA2, IMPDH2, INHBB, ISOC1, ITGBL1, JAK1, JCHAIN, KCTD12, KDR, KLF2, KLK6, KRT1,
KRT2, LAMA4, LBP, LIMCH1, LMNA, LMO2, LOXL2, LPL, LSM5, LTF, MAPK1IP1L, MARCKS, MARCKSL1, MCTP1, MEOX2, MFNG, MMP3, MPRIP, MSN, MXRA8, NACC2, NADK, NCK1, NCOR2, NINJ2,
NMU, NNMT, NOS3, ODC1, ORM1, PABPC4, PDLIM4, PDZK1IP1, PGGHG, PGLS, PI3, PIEZO1, PIP4K2B, PLAAT3, PLAAT4, PLBD1, PLK1, PLK2, PLPP3, PLSCR4, PLXND1, PNMA1, PODXL, PON2, POSTN,
POU2AF1, PPP1R14B, PPT1, PRKACB, PSMD4, PTP4A2, PTX3, RAC2, RBM47, RBPMS, RCBTB2, RCN1, RGS5, RHOB, RHOF, RNH1, RPL36, RTN3, RUNX1T1, S100A10, SALL1, SCGB2A2, SCRN1, SELL, SERBP1,
SF1, SHLD2, SKP1, SLC16A5, SLC17A9, SLC3A1, SLC5A6, SLC6A3, SMC1A, SOX9, SPINK1, SPINK2, SRGN, SRM, SSBP2, ST6GAL1, TAX1BP3, TBC1D31, TBL1X, TBXAS1, TEK, TEX261, TFF1, TFPI, TGM2,
TIE1, TLR4, TNIK, TNIP1, TOB1, TOMM34, TRIP6, TSPAN8, TSPYL5, TYMP, UBA1, UBQLN2, UCHL1, UROD, VAMP5, VPS51, VWF, WASHC4, ZBTB18, ZCCHC24, ZEB1, ZNF423, ZSCAN31

Down-regulated or lower (246):
ABCA1 ABI1 ACTA1 ACTN2 ADAM19 ADAMTS1 ADCY1 ADM AMIGO2 APLP2 APPBP2 ARG2 ASPH ATP2A2 ATXN1 AUTS2 B4GALT4 B4GALT5 BCL11A BEX1 BMP2 BTG2 C7 CADM1 CALR
CAMK2N1 CASK CD9 CDH1 CDS1 CEMIP2 CHGB CLDN7 COG7 COL4A5 COMT CPB1 CREB3L2 CRYBG1 CSRP2 CSTA CTSB CTSV CXADR CYP26A1 CYP3A5 CYP4B1 DCLRE1C DDX3Y DENND1B
DESI2 DHRS2 DNAJB9 DPT DSP DUOX1 ECM1 EHD3 EIF1AY EIF2AK3 ENO2 ENOPH1 EOGT ERMP1 ESRP1 EXOSC4 EXPH5 FAM3C FASTKD5 FBXO21 FGFBP1 FHL1 FHL2 FILIP1L FLRT3
FXYD3 FXYD6 GAD1 GCLC GDE1 GHR GLUL GPNMB GPR87 GPSM2 GREB1 GZMB HERPUD1 HS2ST1 HS3ST1 IARS2 ICAM1 IDH1 IGFBP2 IL1R1 IL1RAP INA IRF6 IRF9 KDM5D
KIAA0040 KRT13 KRT15 KRT17 KRT23 KRT5 KRT6A LEF1 LGALS3BP LITAF LYZ MAN1A2 MAOA MAP7 MATN2 MB MEIS1 MMP9 MNAT1 MPZL2 MT1E MT1F MT1G MT1H MT1HL1
MT1X MT2A MTCL1 MXRA7 MYOC NCALD NDNF NDRG1 NEDD9 NPTN NRN1 NSG1 NT5E NUPR1 NYNRIN PCK2 PCLO PCNA PERP PHACTR1 PHLDA1 PHLDA2 PIM1 PIP5K1B PKP1
PKP2 PLAT PLCB4 PLP2 PPFIBP1 PPL PPM1H PRKX PROS1 PTGS2 PTPRZ1 PYROXD1 RAB25 RAB38 RBP1 REV3L RGS16 RIMS2 RNF167 S100A11 S100A14 S100A8 SCAND1 SCGB1A1 SCGB2A1
SCNN1A SDF2L1 SEC23B SEL1L3 SEMA3C SERPINA1 SERPINA5 SERPINB5 SERPINB7 SEZ6L2 SFRP1 SFTPC SHROOM2 SLC20A1 SLC24A3 SLC26A2 SLC39A6 SLC6A8 SLC7A5 SMAD7 SMS SMYD2 SPART SPIB SPRR1B
SPRR3 SPRY2 SPRY4 SQLE STX1A SUSD6 SYBU TACSTD2 TBC1D9 TBPL1 TBX3 TCEAL1 TCF21 TES TIMP2 TIMP3 TMEM100 TMEM40 TMEM41B TMT1A TNFAIP3 TNFRSF21 TNNI2 TP63 TPGS2
TPM2 TRAF3IP2 TRH TRIB1 TSPAN13 TTN TUFT1 UPK1B USP9Y VEGFA VLDLR VPS4B VSNL1 WASHC5 WDR7 WEE1 WFDC1 WIF1 YME1L1 ZNF337 ZNF532
